Set: CRCGN016_MCF10A.WT.HP_24H:P18
Species: Homo sapiens
Database: Harmonizome dataset Carcinogenome Chemical Perturbation Carcinogenicity Signatures
Description: n-nitrososarcosine 10.88 um perturbation at 24 h in MCF10A.WT.HP (Carcinogenome)
Set type: small molecule perturbation
Association: gene-small molecule perturbation associations by differential expression of gene following small molecule perturbation
Measurement: gene expression by L1000 assay

Increased expression (7):
DHRS2, ACAA1, ABCB6, CTNNAL1, TBPL1, ZMIZ1, MELK

Decreased expression (14):
SLC5A6 YME1L1 UBE3C MLEC PARD3 WAC COG7 ABI1 CIAPIN1 WDR37 UNC13D ZNF629 PPT2 APOBEC2
